CPC006 NCIH1694 6H-BRD-A36630025-0.35
Homo sapiens, Enrichr library LINCS L1000 Chem Pert

Set type: genes differentially expressed after treatment with a drug or compound
Resource: https://clue.io/

Up-regulated or higher (65):
- KPNB1 (karyopherin subunit beta 1)
- ALG12 (ALG12 alpha-1,6-mannosyltransferase)
- ATP5F1D (ATP synthase F1 subunit delta)
- SPAG7 (sperm associated antigen 7)
- KCNJ12 (potassium inwardly rectifying channel subfamily J member 12)
- USP22 (ubiquitin specific peptidase 22)
- PLCB3 (phospholipase C beta 3)
- SYK (spleen associated tyrosine kinase)
- PLCE1 (phospholipase C epsilon 1)
- NFIB (nuclear factor I B)
- HSPA13 (heat shock protein family A (Hsp70) member 13)
- GINS3 (GINS complex subunit 3)
- KNL1 (kinetochore scaffold 1)
- GTF2E2 (general transcription factor IIE subunit 2)
- KCNK7 (potassium two pore domain channel subfamily K member 7)
- RASA1 (RAS p21 protein activator 1)
- GABBR2 (gamma-aminobutyric acid type B receptor subunit 2)
- PAX4 (paired box 4)
- HTR5A (5-hydroxytryptamine receptor 5A)
- IDH3A (isocitrate dehydrogenase (NAD(+)) 3 catalytic subunit alpha)
- ITM2B (integral membrane protein 2B)
- DYNLT3 (dynein light chain Tctex-type 3)
- PTPRA (protein tyrosine phosphatase receptor type A)
- CHD8 (chromodomain helicase DNA binding protein 8)
- ARID5B (AT-rich interaction domain 5B)
- DNAJA3 (DnaJ heat shock protein family (Hsp40) member A3)
- CARMIL1 (capping protein regulator and myosin 1 linker 1)
- HOMER2 (homer scaffold protein 2)
- WASHC3 (WASH complex subunit 3)
- P2RY2 (purinergic receptor P2Y2)
- PATJ (PATJ crumbs cell polarity complex component)
- RREB1 (ras responsive element binding protein 1)
- CACNA1I (calcium voltage-gated channel subunit alpha1 I)
- BNIP3L (BCL2 interacting protein 3 like)
- BCAT1 (branched chain amino acid transaminase 1)
- LAX1 (lymphocyte transmembrane adaptor 1)
- CD80 (CD80 molecule)
- NOP14-AS1 (NOP14 antisense RNA 1)
- KIF18B (kinesin family member 18B)
- DNAH6 (dynein axonemal heavy chain 6)
- ANK2 (ankyrin 2)
- AP1S1 (adaptor related protein complex 1 subunit sigma 1)
- KCNA10 (potassium voltage-gated channel subfamily A member 10)
- AFF1 (ALF transcription elongation factor 1)
- HNF4A (hepatocyte nuclear factor 4 alpha)
- BTN2A2 (butyrophilin subfamily 2 member A2)
- ADCY2 (adenylate cyclase 2)
- ATP5MJ (ATP synthase membrane subunit j)
- DPT (dermatopontin)
- LDLR (low density lipoprotein receptor)
- EDA2R (ectodysplasin A2 receptor)
- RBCK1 (RANBP2-type and C3HC4-type zinc finger containing 1)
- KRIT1 (KRIT1 ankyrin repeat containing)
- P2RY14 (purinergic receptor P2Y14)
- ZNF365 (zinc finger protein 365)
- ANO10 (anoctamin 10)
- CPD (carboxypeptidase D)
- PTPRF (protein tyrosine phosphatase receptor type F)
- AIMP2 (aminoacyl tRNA synthetase complex interacting multifunctional protein 2)
- ALDH18A1 (aldehyde dehydrogenase 18 family member A1)
- PKIG (cAMP-dependent protein kinase inhibitor gamma)
- CNPPD1 (cyclin Pas1/PHO80 domain containing 1)
- ITGA2B (integrin subunit alpha 2b)
- TMEM144 (transmembrane protein 144)
- KCNA2 (potassium voltage-gated channel subfamily A member 2)

Down-regulated or lower (120):
COL1A1, ATP5MJ, PPARG, BMP3, ASB4, SKIC2, EGR1, COMP, INPP4B, PLPP1, NOP14-AS1, CDKN1C, HNRNPH2, AMPD3, GAPDH, AP3S2, CD47, SASH3, TBC1D16, LAGE3, BTG3, AOAH, CD55, CALCRL, BRCA2,
DNASE2, HES1, CYP2D6, APOC4, ARHGAP25, HDGFL3, INF2, EPM2A, ELP3, CYP39A1, CHRNG, FAM13A, CD86, UFM1, CD1B, GPATCH3, LYRM9, EP300, ARFIP2, DCPS, AP1M2, LINC01558, FOXO4, DUSP1, ACAP1,
STEAP1B, SPTAN1, CRB1, EGR4, CHRNA9, CYB5B, HSD17B12, ATG12, DCP1A, CLN3, ARID1A, NCK2, DAXX, CRYGB, ARF4, ACO2, ACKR1, COL5A1, ITGB5, HLTF, RAB11FIP2, VPS28, PGM1, FPR3, CRYGC,
BABAM2, TSEN2, CTLA4, BET1, CYP4A11, CCDC33, ARHGEF6, ACAN, C2CD2L, IL16, AGPAT4, WASHC5, TFDP1, PPID, KAT6A, ADRB2, ABCC6, COG7, NUP93, TGM1, ADGRL4, CD81, B3GALT1, PTPN13, CSNK1E,
NRF1, ATP6V0A1, BLK, CREB1, AGK, SLITRK2, ALDH4A1, DHRS7, FAM107A, EXT1, GABRG2, CAMK2B, XPNPEP3, ANKRD10, ADRA1A, CX3CR1, ANKRD12, CASKIN2, ALAD, GTPBP4
